CRCGN015_MCF10A_48H:L07
Homo sapiens, Harmonizome dataset Carcinogenome Chemical Perturbation Carcinogenicity Signatures

iq 95.81 um perturbation at 48 h in MCF10A (Carcinogenome)

Set type: small molecule perturbation
Association: gene-small molecule perturbation associations by differential expression of gene following small molecule perturbation
Measurement: gene expression by L1000 assay

Increased expression (246):
PNKP, MTHFD2, HSPB1, CASC3, DUSP14, AARS1, RHEB, TGFB3, CHMP2A, CCDC86, COG5, CEBPG, CARS1, PKIG, PYCR1, ANO10, MKNK1, POLG2, CASK, DNAJB6, PLA2G15, LOC124908558, TCFL5, DHRS7, DNTTIP2,
TMEM147, GNL2, DROSHA, METTL25B, SLC7A5, INTS3, RAB27A, FASTK, MYO1D, RCE1, MYO5A, UTP18, DHPS, DMAC2, RBM42, ZNF571, TRAPPC3, TOMM40, PSMD3, ETHE1, YRDC, KRT16, TMEM50A, HPGD, MECR,
KRT6A, MED24, ERCC2, TYR, DENR, TIPARP, NUP133, HAX1, GSTZ1, PHKA1, ASNS, PDCD6, SLC3A2, PCK2, FOSL1, RSU1, GFPT1, TAOK3, LGALS7B, MTX2, NBAS, THADA, DUSP10, ACAD10, H2BC21,
VPS45, IGFBP4, GCC1, LSR, UBE3C, FCER2, PPP2R1A, MARS1, ITPKC, LRRC59, AP1B1, GSTA4, BNIP3L, MEAF6, PHKB, RLF, CD151, PRELID3B, TARS1, P4HA2, AP5M1, USP18, TNIP1, THTPA, PPM1A,
MICAL3, NRIP1, BRD9, GARS1, SYNGAP1, KCNN2, ZNF212, ARF5, RPS6KC1, TXNDC5, ACTC1, HDHD5, LETMD1, SPG11, KCTD5, NOP53, RHOH, ZCCHC8, KIFAP3, ZNF146, ARL8B, PGLS, CREG1, EZH2, MMAB,
SLC25A11, TNRC6B, KRT1, PFDN2, CHGB, TNNT2, MLEC, NDEL1, CXCL13, GIPC1, NDUFA10, RSRC2, BBC3, CHAC1, JARID2, CNTNAP2, CD81, CDK5, AGAP1, ALDH1A2, RAB3A, FIS1, TSEN2, SDK2, PEPD,
HBEGF, NAMPT, SNX17, TMEM80, FXR2, IFRD1, B4GALT3, SH3GLB2, PSMB5, AKT1, TFF3, PRAME, NSF, ABCG1, CYCS, AMPH, ZNF394, MRPS17, CYTH2, SLC30A9, KRT6B, PTPN4, DRAP1, LPXN, TM4SF20,
MLANA, RBM28, ATP9B, CDK5RAP3, STAM, ENO2, PSEN1, TEX2, DPM3, TFF1, SPRR1B, SMC6, RAB38, EIF1, POMGNT1, MKLN1, PAIP1, CTSZ, KDM7A, RABAC1, TBCB, NADSYN1, CAMK1, EIF1AY, SLC35B1,
EIF4H, WDR37, STUB1, MYLIP, KCNA4, TNFAIP8, ACSF2, MICALL1, UFC1, WDR33, CIB2, PPP2R5B, NAIP, GUCY2C, GALNT11, KLF10, YARS1, MKRN2, KLC1, POU2AF1, RHOA, CKAP4, TMEM106B, MAD1L1, ADO,
APMAP, FKBP11, RUBCN, NFE2L2, PPIE, NFIL3, MAGEA8, PYGB, REXO2, ELOVL5, CSK, SDHAF3, PHLDA2, ANKRD36C, MLPH, SMTN, ZNF451, GRB2, LGSN, FOCAD, DOCK6

Decreased expression (320):
XPNPEP1, SMNDC1, S100A8, SLC35F2, RPN1, VDAC1, DCK, TOPBP1, RPA3, G3BP1, KIFBP, MTFR1, HACD3, IGFBP7, PGRMC1, HSPA1A, LSM5, ADH5, PLK1, SHMT1, IFIT3, ENY2, NUBP2, CCNB2, PHTF1,
LYRM1, WDR73, EXO1, LSM3, CDKN1B, BTBD1, JRKL, CRYZ, INSIG1, UBA7, SPC25, RPP30, MACO1, KIF2C, KIF18B, CSF3R, ZNF200, CXCL12, FLCN, OIP5, ATAD2, DEPDC1, PARP16, MOCS2, JRK,
DNAJA3, CASP8AP2, AGL, DACT1, HMGN3, HPD, PAQR4, UBXN8, CCNC, AP3S1, CCNL2, PPP2R3C, IFIT5, MSMO1, SIGLEC15, DCLRE1B, KIF11, POLK, ADD3, KHDC4, ATRIP, SERPINC1, POLD3, SOD3, CHMP6,
TM9SF3, TCEAL4, FBN1, ABLIM3, NAA16, FDFT1, PSMG1, LCAT, TOMM34, RBM22, IGF2BP2, IFIT2, SERPINA1, CFP, PEX11A, SP140L, SGK1, RETN, MAT2B, CTRB1, MORF4L1, GCGR, NSDHL, AK8, RAB36,
UBR7, CUTC, SPPL2A, SHBG, HELLS, GRK5, APOA2, COX7B, SNRPG, ZBTB16, CARHSP1, HIRIP3, MAD2L1, RCC1, DNAJB4, FMR1, CDC25C, ZMYM3, PRCP, CCNH, EBAG9, LYZ, EMP2, CENPI, SF3A3,
FOXM1, CFI, PFAS, GTF3A, DAZAP2, HADH, COQ7, BORA, GFRA1, IDH2, MSLN, SCD, CENPS-CORT, FOXJ2, MDC1, PALMD, PDE1A, CTRB2, CNN2, CLU, GINS3, ADI1, GSDMD, PKD2L1, TXNDC9,
ASGR2, BMPR1A, PRELP, NUDT9, TNKS2, MGRN1, CTRL, DONSON, RIDA, KITLG, PSMA7, BFAR, WASHC5, DCLRE1A, GNG11, MTAP, ZXDC, GP1BA, AHSG, PEX3, LHX1, GTSE1, NPC1L1, EXOSC9, TMA7,
WDR76, ECM2, IL17RB, RBL1, GOLT1B, POGLUT2, CCNF, SLC68A1, FASN, LOC102724594, SHCBP1, MKI67, SCML1, DUSP11, SLC43A3, COX6C, CTRC, MAT1A, TNP1, NGRN, USP22, SNRPA1, MCMBP, ANXA4, NLGN4X,
OSBPL11, NFU1, ADIRF, FRK, KIF14, SERPINE1, MOK, RFC3, VAV3, ITIH5, PRRX2, PSMC3IP, REXO5, PSMA5, RAB20, VBP1, PFKFB1, LAPTM4A, GPD1, SLC16A2, SLC66A2, WBP1L, DDB2, PLG, SFXN3,
MGMT, PTPN9, HOXC4, ACTL7A, GATA4, SYBU, GYG1, CRISP3, ASF1B, SPAG5, RFX2, IKBKG, SNRPB2, ANKRD2, PTGES3, CD24, CISD1, SERPINF2, TK1, CLEC1B, APOH, STIL, PAPSS2, NEMP1, PBK,
PSME1, HMGN2, TTK, SLC9B2, STT3A, CBX3, LMCD1, MED7, HS3ST3A1, KRABD4, TOR1A, DENND1A, AMBP, NFRKB, PARPBP, NUDT21, RFWD3, TENT5A, CPZ, RWDD2B, SCML2, CTDSP1, CEP162, DSN1, RPL18A,
LPCAT3, ZNF512B, NPIPB5, RNF38, RCOR3, BICC1, NOP14, HMCES, GGT5, HSF2BP, TROAP, SDC4, SH2D4A, PALB2, AOX1, POLR3K, DND1, FNBP4, EIF5AL1, NKX2-8, SLCO3A1, PROS1, C1RL, CELA3B, BEGAIN,
PHC2, TIMCC, HNRNPK, VTN, ZNF778, MKNK2, MCM4, CCDC198, LOX, SERPINA6, FEN1, POLH, KCNE4, CYP2E1, MLC1, EML4, PARP6, IFIT1, NEK2, CELA3A
